CPC009 HCC515 6H-BRD-K35133769-10.0
Homo sapiens, Enrichr library LINCS L1000 Chem Pert

Set type: genes differentially expressed after treatment with a drug or compound
Resource: https://clue.io/

Up-regulated or higher (33):
ALDH6A1 AOX1 AP3S2 ARFRP1 ATN1 ATP9B BABAM2 BAHD1 BAZ2A BNC2 CCNF CDKN2A CLPP CPNE6 CRB1 CTBP2 CYP2A7 DDX60 DPF2 EHD1 ERAP1 ERG FANCI FUT9 GNL3L
LDB3 NOC2L PLK1 PTPRA RAB27A RACK1 RHOV VIPAS39

Down-regulated or lower (52):
ACD, ACSF2, AMDHD2, ARHGAP28, BCR, BRD3OS, CAPG, CCNC, CDC14B, CMAS, COX7A2, DCAF11, DDB1, DNMT1, DPYSL4, DTX2, ECPAS, ENDOU, ENPP1, FAM149B1, FRZB, GPR22, GPR85, HSPG2, HTR5A,
HYOU1, IFNAR1, IL17RC, IL27RA, ITCH, ITIH4, KAT8, KIAA0319L, KLHL9, KRT5, LMO4, MOG, NPAS2, NR3C1, NR4A3, OR10J1, P2RY13, PRKCI, PRKG1, QKI, SEC63, SFRP1, TAF4, TAFAZZIN, TBC1D1,
WWC2, ZKSCAN5
